Organism: Homo sapiens
Source: Enrichr library L1000 Kinase and GPCR Perturbations
Set type: genes differentially expressed after knockdown, knockout, mutation or overexpression of the named gene
Resource: https://clue.io/

Up-regulated or higher (300):
EOLA1, RPF1, STX6, CYP19A1, AFDN-DT, SMARCE1, PKD1L1-AS1, NDUFS7, PTPRJ, DR1, ZXDB, RBM12B, SLC15A1, RAP2A, VPS53, DUSP7, FGF8, N4BP3, TM4SF4, EDDM3B, GLMN, AMPH, ZNF276, PRAMEF12, RGS7,
PARG, HCFC2, PDK2, OPRK1, LIG4, C11orf16, AATF, BAIAP2, DOC2A, SPAG6, MDFI, PRKG2, LINC00115, RNF7, PHTF2, CAP1, WDR48, SRCAP, KRT12, VWA7, NOS1, FZD5, ZNF552, TSNAX, SARDH,
SNX3, STX8, OR2F2, GAD2, SPATA31F2P, ADAM15, TMEM238L, GPATCH4, RPL9, HSD3B2, MTNR1A, NEFH, RRP9, RPS18, SPAM1, FETUB, RPS24, MRPL58, PHF20L1, TTTY2, EPS8L2, SNTG2, UBE2K, RNF32, MED14,
SPRR1B, C5orf15, RRP15, MINDY3, HES2, NOS3, FADS3, NDUFA13, MOCS3, PLA2G1B, TIMM17B, SLC13A2, TCF7, GOT1, DNAJC8, STRN3, B4GALNT1, CTAGE1, ZNF391, SIGLEC5, FAM135A, STAU2, TM2D1, MLF1, RPL18,
DIAPH2-AS1, CRTAM, NGRN, C1GALT1C1, RBBP7, GPR6, ZNF654, HNF4A, NEDD8, KCNQ1, SMAD6, RBM42, SYT12, PITPNB, RXFP3, HRH2, NPDC1, GCM2, NDUFAF4, NR2C2, CHMP1B, ANKLE2, TNFSF15, TMEM74B, DNAAF8,
KRT8, BNC2, MYF5, RPS6KB2, TRPC3, CDH12, MTHFS, DDIT4, ACOXL, DMC1, OSER1, CATR1, AP4E1, GOLGA2P5, BAIAP3, SCRN3, HTR7, FSTL4, FCAR, MYH15, NEUROG2, LENEP, CPLX2, LOC100130741, RAB23,
OGA, DDN, EML3, CNTNAP3B, CCR9, PCDH8, DELEC1, GJA9, N4BP2L2-IT2, EPHB4, ADPGK, VAV3, PHF24, STARD8, RAB4B, RPS6, DYSF, TAS2R9, AQR, ZNF480, BAMBI, RFX2, CCT2, FBXW10B, SPATA31C2,
HSPA5, BNIP3, OSTM1, RARS2, SPEF1, KAZN, CAMTA2, TRAV8-3, MAGOH2P, PCDHGB6, PDE10A, PREX2, MUC4, BPESC1, CNOT2, AGPS, SLC25A23, USP22, AMZ2, PSENEN, MTSS2, ZNF675, ADGB, SMCHD1, EGLN3,
OSGEP, ZMAT5, PKN2, ZNF292, USP33, MIS12, IKZF1, CDYL, LINC00588, TNIP3, GARRE1, ALPK1, MBIP, PUS1, HIGD1A, APPL1, LINC03124, ELOA2, PLCH2, ZNF10, WNT8B, TNS3, HMOX2, TRADD, TAS2R1,
KLHL21, FBXW11, HYAL4, MMP25, GFRA3, RPL7A, BTG4, KIF5A, EXOSC1, H2BC15, MAGEB4, MAP2K5, E2F8, KDM4C, TIMM8A, SLC6A20, TMED5, GJD2, UBA3, WDR76, RNFT1, STMN3, H4C6, TSGA10, COQ8B,
MSMB, NOL7, EFNB1, TBX6, FEZF2, SLC25A28, GUCY1B2, LAMP2, SLC10A1, OR2J2, RRN3P1, RNF2, BMP6, PTTG2, RPL13, NOX3, OAZ1, MTHFD2L, RPL17, HSPA14, PLEKHH3, UBTD1, CHPF2, SLC16A3, CACNA2D3,
GABRA4, EDEM2, RAB2A, ARL14, KRT6A, NPVF, RAD21L1, GDF2, DLGAP1, RAB3IL1, PTH2R, CARS2, RORB, BAAT, LOC100505960, MAL, CEACAM3, PLAC4, PSMA6, MORF4L1, PPP2R1B, INTS13, APCS, P2RX3, HEXB

Down-regulated or lower (300):
XPNPEP2, CPN2, TBC1D10B, SNAPC4, PUS7L, ATP8B3, NOP14-AS1, TNFRSF21, KIAA0408, VDAC3, C22orf46P, NLRP1, MBD3, GABRG3, MYO7B, PCNA, DCAF15, TAOK3, MAP7D3, LCOR, SLC2A4, FSTL3, GPATCH2L, CEP250, ADAM22,
KIF15, CRHR2, CADM4, ILK, TIGD6, ACRV1, TLE6, MTPAP, H2AX, EEA1, TTTY14, FKBP15, RAD9A, EDC4, CNOT9, PVT1, ENTPD2, NCKAP1L, ECSIT, NAB1, PEX6, INKA2, NPIPB3, PCDHA5, CSK,
CARM1, TMED3, PLAGL2, ENOX1, GABARAP, OR2B2, SNAPC5, CCDC28B, EEF2KMT, APBA1, IL4, TREML2, RUFY1, RBL1, FBXW4P1, GRIN2B, FGF3, KIF18B, CHRNA3, MAT2A, OPN3, ANK2, TMEM97, CAT, SAMD4A,
TRPC7, UTP14C, SP3P, RRP1B, FBL, ECH1, MYO19, CABYR, NME8, MRPL4, PPP1R8, GAB2, GOSR2, PTPRR, WRAP73, TMEM143, IFNA16, ZNF473, NEDD4, RAD51, TRIM9, NUP88, TATDN2, DDX56, ZNF253,
TMEM132A, CASR, HOXC4, MYEF2, HMMR, INVS, ASH2L, LMNB1, RAB5B, BLCAP, UTP11, TSHR, PLA2G2A, NUDCD3, MTMR7, RAD51B, DNPEP, CSF1, PRORP, NUDT1, TAF5, PPP4R4, ALMS1, CAPN7, RAB8A,
PFKFB2, CDK11A, ZNF423, KLHL35, GTPBP10, C8G, RPS6KC1, PATJ, TEX28, NCAPH, PRDM16, OBP2A, ADRA1A, OR11A1, TRAPPC12, ZPR1P1, RABIF, RRM1, KLHL26, DOHH, ANAPC13, ZKSCAN1, HTR1D, IFNA7, MYO15A,
PTGS2, STAB2, E2F1, NYX, ENTREP3, ZHX3, NMBR, SCGB1D1, NPHS2, OR7E36P, FBXO5, KCNH6, ZNF467, OR7E24, ZBTB5, DHFR, ZNF492, AGFG1, ZSWIM1, PPP6R1, MUL1, SCYL2, NUDT7, DCAF7, PLTP,
SEC23B, PRRG2, ANP32CP, ZNF355P, SRR, BCL9, TSBP1, TAF13, RPA1, DHRS12, DCC, CTDSP1, IFNA6, CABIN1, CEP72, OPN1SW, GNA11, CHRM2, LOC100129648, KRI1, TBXAS1, TMEM184C, NSL1, NSD2, WDR77,
IFNA10, CYTH3, PTPRU, ARR3, RIPPLY3, ARMCX6, NLRP3, SPATA6, RAB3GAP2, LOC100287590, CLDN11, ZNF442, GDAP2, GARNL3, ZNF484, PXMP2, PCBP1, VN1R1, CRYBB3, GTF3C2, EPCIP, KIAA0087, WDR4, CDC25A, GLE1,
ISG20L2, SOX5, OR5I1, RPP25, TRAIP, HMGCS1, HCG9, TPP2, MTHFSD, LRP3, MAP6D1, SUCLG2, PLK4, CDX4, AKAP11, GPR31, C2orf68, CBLC, AKR1A1, PDK3, TAS2R14, SLC38A3, KANK1, RGR, RCAN3,
NPHS1, CDC37L1, ZNF507, MMP24, ZNF3, PIDD1, METRN, MCM3, IQCE, NUCKS1, CDC20, MCM2, MRPL41, CEBPZ, STK25, NAG18, XPNPEP3, ZNF200, MAGEB3, TUBGCP3, TADA3, NFS1, SSPN, KRT76, COLEC10,
ZNF426, CTDSPL, YOD1, RBM12, TAF1A, KRT84, SLIT3, GRIA4, CLTA, MTRF1L, DNAL4, ABCG4, MPP2, XCR1, NUP85, SMG6, RPS2P45, NASP, POLR1F, HSD17B12, NEK1, ADAM3A, GFRA4, PAH, TRIM21

Set: UTS2R knockdown 96h MCF7
